Organism: Homo sapiens
Source: Harmonizome dataset CMAP Signatures of Differentially Expressed Genes for Small Molecules
Set type: small molecule perturbation
Association: gene-small molecule associations by differential expression of gene following small molecule perturbation
Measurement: gene expression by microarray

Increased expression (98):
- OLFM4 (olfactomedin 4)
- EDN1 (endothelin 1)
- PDE6B (phosphodiesterase 6B)
- RGCC (regulator of cell cycle)
- COL4A2 (collagen type IV alpha 2 chain)
- DUSP4 (dual specificity phosphatase 4)
- GP2 (glycoprotein 2)
- SLC39A9 (solute carrier family 39 member 9)
- TSPAN9 (tetraspanin 9)
- HOXB2 (homeobox B2)
- GEM (GTP binding protein overexpressed in skeletal muscle)
- MAFF (MAF bZIP transcription factor F)
- SAT1 (spermidine/spermine N1-acetyltransferase 1)
- SSBP1 (single stranded DNA binding protein 1)
- AP2A2 (adaptor related protein complex 2 subunit alpha 2)
- CCDC106 (coiled-coil domain containing 106)
- SH3GL3 (SH3 domain containing GRB2 like 3, endophilin A3)
- CADM4 (cell adhesion molecule 4)
- NEUROD4 (neuronal differentiation 4)
- SOX9 (SRY-box transcription factor 9)
- TSKU (tsukushi, small leucine rich proteoglycan)
- H1-6 (H1.6 linker histone, cluster member)
- TJAP1 (tight junction associated protein 1)
- MAFG (MAF bZIP transcription factor G)
- NPAS2 (neuronal PAS domain protein 2)
- PLAUR (plasminogen activator, urokinase receptor)
- COL1A1 (collagen type I alpha 1 chain)
- ATF3 (activating transcription factor 3)
- RHOBTB3 (Rho related BTB domain containing 3)
- ARTN (artemin)
- RAG1 (recombination activating 1)
- AVPI1 (arginine vasopressin induced 1)
- FAT4 (FAT atypical cadherin 4)
- IRS2 (insulin receptor substrate 2)
- NFAT5 (nuclear factor of activated T cells 5)
- UBXN1 (UBX domain protein 1)
- SPATA6 (spermatogenesis associated 6)
- PI4K2A (phosphatidylinositol 4-kinase type 2 alpha)
- GADD45G (growth arrest and DNA damage inducible gamma)
- PRKCQ (protein kinase C theta)
- NR3C1 (nuclear receptor subfamily 3 group C member 1)
- SLC6A6 (solute carrier family 6 member 6)
- TENT5A (terminal nucleotidyltransferase 5A)
- EED (embryonic ectoderm development)
- GIMAP6 (GTPase, IMAP family member 6)
- PCDHB17P (protocadherin beta 17 pseudogene)
- NPC1 (NPC intracellular cholesterol transporter 1)
- KDM6A (lysine demethylase 6A)
- EPHA2 (EPH receptor A2)
- SRSF5 (serine and arginine rich splicing factor 5)
- SLC19A2 (solute carrier family 19 member 2)
- NR4A2 (nuclear receptor subfamily 4 group A member 2)
- WDR55 (WD repeat domain 55)
- CLK4 (CDC like kinase 4)
- BCAP29 (B cell receptor associated protein 29)
- NAB2 (NGFI-A binding protein 2)
- SEMA3B (semaphorin 3B)
- DYRK3 (dual specificity tyrosine phosphorylation regulated kinase 3)
- MS4A1 (membrane spanning 4-domains A1)
- PTPRN2 (protein tyrosine phosphatase receptor type N2)
- ADM (adrenomedullin)
- CLDN15 (claudin 15)
- OVOL1 (ovo like transcriptional repressor 1)
- RREB1 (ras responsive element binding protein 1)
- PTGER1 (prostaglandin E receptor 1)
- DIO2 (iodothyronine deiodinase 2)
- XAF1 (XIAP associated factor 1)
- FOS (Fos proto-oncogene, AP-1 transcription factor subunit)
- ZNF821 (zinc finger protein 821)
- SKIL (SKI like proto-oncogene)
- PNMA8A (PNMA family member 8A)
- PHLDA1 (pleckstrin homology like domain family A member 1)
- KLF5 (KLF transcription factor 5)
- FGF18 (fibroblast growth factor 18)
- HBP1 (HMG-box transcription factor 1)
- AJAP1 (adherens junctions associated protein 1)
- DUSP1 (dual specificity phosphatase 1)
- MCL1 (MCL1 apoptosis regulator, BCL2 family member)
- PBXIP1 (PBX homeobox interacting protein 1)
- MATN3 (matrilin 3)
- CXCR4 (C-X-C motif chemokine receptor 4)
- N4BP2L2 (NEDD4 binding protein 2 like 2)
- CHAC1 (ChaC glutathione specific gamma-glutamylcyclotransferase 1)
- STX3 (syntaxin 3)
- HBEGF (heparin binding EGF like growth factor)
- EGR1 (early growth response 1)
- RUNX1 (RUNX family transcription factor 1)
- GPM6B (glycoprotein M6B)
- LOXL3 (lysyl oxidase like 3)
- SLC1A7 (solute carrier family 1 member 7)
- RFX2 (regulatory factor X2)
- CCN1 (cellular communication network factor 1)
- BCL6 (BCL6 transcription repressor)
- IL33R (interleukin 33 receptor)
- ACSBG1 (acyl-CoA synthetase bubblegum family member 1)
- ZFTRAF1 (zinc finger TRAF-type and ring finger containing 1)
- JUN (Jun proto-oncogene, AP-1 transcription factor subunit)
- ABCB6 (ATP binding cassette subfamily B member 6 (LAN blood group))

Decreased expression (99):
- SUOX (sulfite oxidase)
- PEX12 (peroxisomal biogenesis factor 12)
- USP18 (ubiquitin specific peptidase 18)
- ZNF83 (zinc finger protein 83)
- PDZRN3 (PDZ domain containing ring finger 3)
- SRGAP2 (SLIT-ROBO Rho GTPase activating protein 2)
- PAQR3 (progestin and adipoQ receptor family member 3)
- TFB1M (transcription factor B1, mitochondrial)
- PAAF1 (proteasomal ATPase associated factor 1)
- CARD8 (caspase recruitment domain family member 8)
- CWF19L1 (CWF19 like cell cycle control factor 1)
- ADAT1 (adenosine deaminase tRNA specific 1)
- TBC1D31 (TBC1 domain family member 31)
- MTR (5-methyltetrahydrofolate-homocysteine methyltransferase)
- ZNF692 (zinc finger protein 692)
- SLC9A1 (solute carrier family 9 member A1)
- ARHGEF16 (Rho guanine nucleotide exchange factor 16)
- CCDC15 (coiled-coil domain containing 15)
- OXSM (3-oxoacyl-ACP synthase, mitochondrial)
- EMC2 (ER membrane protein complex subunit 2)
- MCRS1 (microspherule protein 1)
- NAP1L2 (nucleosome assembly protein 1 like 2)
- NINL (ninein like)
- HPS6 (HPS6 biogenesis of lysosomal organelles complex 2 subunit 3)
- HIRA (histone cell cycle regulator)
- POP1 (POP1 ribonuclease P/MRP subunit)
- B3GNT1
- SMUG1 (single-strand-selective monofunctional uracil-DNA glycosylase 1)
- FAM86B1 (family with sequence similarity 86 member B1 (gene/pseudogene))
- TRMT1L (tRNA methyltransferase 1L)
- ARMCX1 (armadillo repeat containing X-linked 1)
- ROBO1 (roundabout guidance receptor 1)
- HOXC6 (homeobox C6)
- PPP1R3D (protein phosphatase 1 regulatory subunit 3D)
- PALB2 (partner and localizer of BRCA2)
- TMA16 (translation machinery associated 16 homolog)
- EIF2B3 (eukaryotic translation initiation factor 2B subunit gamma)
- ANKRD46 (ankyrin repeat domain 46)
- GLMN (glomulin)
- ZNF23 (zinc finger protein 23)
- GEMIN6 (gem nuclear organelle associated protein 6)
- NR1H3 (nuclear receptor subfamily 1 group H member 3)
- PCF11 (PCF11 cleavage and polyadenylation factor subunit)
- FANCF (FA complementation group F)
- ZXDC (ZXD family zinc finger C)
- C9orf40 (chromosome 9 open reading frame 40)
- RIOX2 (ribosomal oxygenase 2)
- OSGEPL1 (O-sialoglycoprotein endopeptidase like 1)
- PAGR1 (PAXIP1 associated glutamate rich protein 1)
- TARS2 (threonyl-tRNA synthetase 2, mitochondrial)
- CHMP6 (charged multivesicular body protein 6)
- NOTCH1 (notch receptor 1)
- KLHL12 (kelch like family member 12)
- CCDC51 (coiled-coil domain containing 51)
- SACS (sacsin molecular chaperone)
- CETN3 (centrin 3)
- RIN2 (Ras and Rab interactor 2)
- S100PBP (S100P binding protein)
- EHHADH (enoyl-CoA hydratase and 3-hydroxyacyl CoA dehydrogenase)
- POLR3D (RNA polymerase III subunit D)
- CHST12 (carbohydrate sulfotransferase 12)
- ZNF623 (zinc finger protein 623)
- ANKRA2 (ankyrin repeat family A member 2)
- PRR15L (proline rich 15 like)
- ASPSCR1 (ASPSCR1 tether for SLC2A4, UBX domain containing)
- SUPT3H (SPT3 homolog, SAGA and STAGA complex component)
- ECHDC3 (enoyl-CoA hydratase domain containing 3)
- POMZP3 (POM121 and ZP3 fusion)
- INF2 (inverted formin 2)
- WDR3 (WD repeat domain 3)
- KAT2A (lysine acetyltransferase 2A)
- LINC00115 (long independently transcribed non-coding RNA 115)
- ANKRD49 (ankyrin repeat domain 49)
- LOC642236
- GPALPP1 (GPALPP motifs containing 1)
- GATB (glutamyl-tRNA amidotransferase subunit B)
- ZNF239 (zinc finger protein 239)
- TEDC2 (tubulin epsilon and delta complex 2)
- ORC3 (origin recognition complex subunit 3)
- KRCC1 (lysine rich coiled-coil 1)
- IMPACT (impact RWD domain protein)
- RPP40 (ribonuclease P/MRP subunit p40)
- CES2 (carboxylesterase 2)
- RARS1 (arginyl-tRNA synthetase 1)
- ECI2 (enoyl-CoA delta isomerase 2)
- CCDC90B (coiled-coil domain containing 90B)
- ACTR8 (actin related protein 8)
- CASP3 (caspase 3)
- STARD13 (StAR related lipid transfer domain containing 13)
- PEX11B (peroxisomal biogenesis factor 11 beta)
- MKKS (MKKS centrosomal shuttling protein)
- BRINP3 (BMP/retinoic acid inducible neural specific 3)
- RDH14 (retinol dehydrogenase 14)
- DNAJC17 (DnaJ heat shock protein family (Hsp40) member C17)
- SLC25A28 (solute carrier family 25 member 28)
- CDKN2C (cyclin dependent kinase inhibitor 2C)
- WDR5B (WD repeat domain 5B)
- RPGR (retinitis pigmentosa GTPase regulator)
- ZSCAN9 (zinc finger and SCAN domain containing 9)

Set: bisacodyl-5677
